Set: ZJ 43
Species: Homo sapiens
Database: Enrichr library Proteomics Drug Atlas 2023
Set type: proteins whose abundance changes after treatment with a compound
Resource: https://www.nature.com/articles/s41587-022-01539-0

Up-regulated or higher (139):
- LZIC (leucine zipper and CTNNBIP1 domain containing)
- CDA (cytidine deaminase)
- ANTXR1 (ANTXR cell adhesion molecule 1)
- NUDCD2 (NudC domain containing 2)
- TRIM35 (tripartite motif containing 35)
- SKA3 (spindle and kinetochore associated complex subunit 3)
- UROS (uroporphyrinogen III synthase)
- UBE2R2 (ubiquitin conjugating enzyme E2 R2)
- SRD5A3 (steroid 5 alpha-reductase 3)
- EEF1B2 (eukaryotic translation elongation factor 1 beta 2)
- STMN1 (stathmin 1)
- CALU (calumenin)
- F10 (coagulation factor X)
- LIN7A (lin-7 cell polarity scaffold A)
- EIF1AX (eukaryotic translation initiation factor 1A X-linked)
- STAM (signal transducing adaptor molecule)
- CLNS1A (chloride nucleotide-sensitive channel 1A)
- TPM3 (tropomyosin 3)
- RNF126 (ring finger protein 126)
- DOLK (dolichol kinase)
- FAM89A (family with sequence similarity 89 member A)
- PPP1R2B (PPP1R2 family member B)
- CASZ1 (castor zinc finger 1)
- ZNF384 (zinc finger protein 384)
- TANK (TRAF family member associated NFKB activator)
- ARMC7 (armadillo repeat containing 7)
- RPS27A (ribosomal protein S27a)
- ANP32A (acidic nuclear phosphoprotein 32 family member A)
- ZFYVE9 (zinc finger FYVE-type containing 9)
- CARHSP1 (calcium regulated heat stable protein 1)
- METAP1D (methionyl aminopeptidase type 1D, mitochondrial)
- KHSRP (KH-type splicing regulatory protein)
- ZNF503 (zinc finger protein 503)
- RNF115 (ring finger protein 115)
- NOS1 (nitric oxide synthase 1)
- FKBP1A (FKBP prolyl isomerase 1A)
- CDC34 (cell division cycle 34, ubiquitin conjugating enzyme)
- BCO2 (beta-carotene oxygenase 2)
- CDC42EP2 (CDC42 effector protein 2)
- COPRS (coordinator of PRMT5 and differentiation stimulator)
- UBAP1 (ubiquitin associated protein 1)
- FAM219B (family with sequence similarity 219 member B)
- IKBKG (inhibitor of nuclear factor kappa B kinase regulatory subunit gamma)
- ZNF428 (zinc finger protein 428)
- TPM4 (tropomyosin 4)
- PTMA (prothymosin alpha)
- RCN2 (reticulocalbin 2)
- TRIM7 (tripartite motif containing 7)
- RSL24D1 (ribosomal L24 domain containing 1)
- CLIC6 (CLIC family member 6)
- TMOD3 (tropomodulin 3)
- SUPT4H1 (SPT4 homolog, DSIF elongation factor subunit)
- VIM (vimentin)
- FAM177A1 (family with sequence similarity 177 member A1)
- SIGIRR (single Ig and TIR domain containing)
- ZNF417 (zinc finger protein 417)
- USP48 (ubiquitin specific peptidase 48)
- ATP1A4 (ATPase Na+/K+ transporting subunit alpha 4)
- STC2 (stanniocalcin 2)
- SLC22A5 (solute carrier family 22 member 5)
- ADGRE2 (adhesion G protein-coupled receptor E2)
- PPP1R2 (protein phosphatase 1 regulatory inhibitor subunit 2)
- MARCKS (myristoylated alanine rich protein kinase C substrate)
- TTC1 (tetratricopeptide repeat domain 1)
- POLR1D (RNA polymerase I and III subunit D)
- FN1 (fibronectin 1)
- SYAP1 (synapse associated protein 1)
- BLOC1S3 (biogenesis of lysosomal organelles complex 1 subunit 3)
- GNAZ (G protein subunit alpha z)
- PRXL2C (peroxiredoxin like 2C)
- POFUT4 (protein O-fucosyltransferase 4)
- FUBP1 (far upstream element binding protein 1)
- TPM2 (tropomyosin 2)
- PUM2 (pumilio RNA binding family member 2)
- ARHGEF35 (Rho guanine nucleotide exchange factor 35)
- TGFB1I1 (transforming growth factor beta 1 induced transcript 1)
- ZNF174 (zinc finger protein 174)
- NUDT6 (nudix hydrolase 6)
- MTFR1L (mitochondrial fission regulator 1 like)
- SIAH1 (siah E3 ubiquitin protein ligase 1)
- CNTRL (centriolin)
- CD58 (CD58 molecule)
- CCT6B (chaperonin containing TCP1 subunit 6B)
- GCSH (glycine cleavage system protein H)
- CDKN1A (cyclin dependent kinase inhibitor 1A)
- IGBP1 (immunoglobulin binding protein 1)
- CNPY2 (canopy FGF signaling regulator 2)
- MYZAP (myocardial zonula adherens protein)
- BCL10 (BCL10 immune signaling adaptor)
- GTSF1 (gametocyte specific factor 1)
- PIGW (phosphatidylinositol glycan anchor biosynthesis class W)
- KLHL23 (kelch like family member 23)
- ID1 (inhibitor of DNA binding 1)
- BORA (BORA aurora kinase A activator)
- RCN1 (reticulocalbin 1)
- GINS4 (GINS complex subunit 4)
- STMN2 (stathmin 2)
- ENY2 (ENY2 transcription and export complex 2 subunit)
- ZYX (zyxin)
- NASP (nuclear autoantigenic sperm protein)
- APEX2 (apurinic/apyrimidinic endodeoxyribonuclease 2)
- PFKFB1 (6-phosphofructo-2-kinase/fructose-2,6-biphosphatase 1)
- MTERF2 (mitochondrial transcription termination factor 2)
- SOD1 (superoxide dismutase 1)
- ZNF320 (zinc finger protein 320)
- UBXN7 (UBX domain protein 7)
- EEF1A1 (eukaryotic translation elongation factor 1 alpha 1)
- ATXN7L1 (ataxin 7 like 1)
- WTAP (WT1 associated protein)
- ATP5IF1 (ATP synthase inhibitory factor subunit 1)
- CCDC91 (coiled-coil domain containing 91)
- R3HDM4 (R3H domain containing 4)
- RCHY1 (ring finger and CHY zinc finger domain containing 1)
- OSTF1 (osteoclast stimulating factor 1)
- BAG3 (BAG cochaperone 3)
- ZNF823 (zinc finger protein 823)
- WNT10B (Wnt family member 10B)
- BLOC1S5 (biogenesis of lysosomal organelles complex 1 subunit 5)
- PSME1 (proteasome activator subunit 1)
- MED4 (mediator complex subunit 4)
- TRNP1 (TMF1 regulated nuclear protein 1)
- FAM120C (family with sequence similarity 120 member C)
- TWSG1 (twisted gastrulation BMP signaling modulator 1)
- CD2BP2 (CD2 cytoplasmic tail binding protein 2)
- BSDC1 (BSD domain containing 1)
- NDUFS6 (NADH:ubiquinone oxidoreductase subunit S6)
- SGTA (small glutamine rich tetratricopeptide repeat co-chaperone alpha)
- PIP4P1 (phosphatidylinositol-4,5-bisphosphate 4-phosphatase 1)
- RPS12 (ribosomal protein S12)
- CCDC97 (coiled-coil domain containing 97)
- TCF7L2 (transcription factor 7 like 2)
- TFAP4 (transcription factor AP-4)
- PCMT1 (protein-L-isoaspartate (D-aspartate) O-methyltransferase)
- STARD13 (StAR related lipid transfer domain containing 13)
- RNF145 (ring finger protein 145)
- RNF135 (ring finger protein 135)
- YAE1 (YAE1 maturation factor of ABCE1)
- TIPIN (TIMELESS interacting protein)
- DNAAF2 (dynein axonemal assembly factor 2)

Down-regulated or lower (147):
- ACTBL2 (actin beta like 2)
- CAMKMT (calmodulin-lysine N-methyltransferase)
- SEC61B (SEC61 translocon subunit beta)
- SIRT7 (sirtuin 7)
- TMEM160 (transmembrane protein 160)
- PGLS (6-phosphogluconolactonase)
- SRI (sorcin)
- ATP8B2 (ATPase phospholipid transporting 8B2)
- PKHD1L1 (PKHD1 like 1)
- GON7 (GON7 subunit of KEOPS complex)
- ETAA1 (ETAA1 activator of ATR kinase)
- USP19 (ubiquitin specific peptidase 19)
- SH3D19 (SH3 domain containing 19)
- DBI (diazepam binding inhibitor, acyl-CoA binding protein)
- MTPN (myotrophin)
- RTN3 (reticulon 3)
- UBL3 (ubiquitin like 3)
- CSGALNACT2 (chondroitin sulfate N-acetylgalactosaminyltransferase 2)
- SPPL2B (signal peptide peptidase like 2B)
- AP1S3 (adaptor related protein complex 1 subunit sigma 3)
- COL14A1 (collagen type XIV alpha 1 chain)
- TMUB1 (transmembrane and ubiquitin like domain containing 1)
- DTD1 (D-aminoacyl-tRNA deacylase 1)
- GID8 (GID complex subunit 8 homolog)
- RPE (ribulose-5-phosphate-3-epimerase)
- DCBLD1 (discoidin, CUB and LCCL domain containing 1)
- ZCCHC10 (zinc finger CCHC-type containing 10)
- ICOSLG (inducible T cell costimulator ligand)
- SLC37A4 (solute carrier family 37 member 4)
- ADCK5 (aarF domain containing kinase 5)
- PLEKHA7 (pleckstrin homology domain containing A7)
- FHIT (fragile histidine triad diadenosine triphosphatase)
- PHLDB3 (pleckstrin homology like domain family B member 3)
- ABCB4 (ATP binding cassette subfamily B member 4)
- MAP2K5 (mitogen-activated protein kinase kinase 5)
- NFYA (nuclear transcription factor Y subunit alpha)
- KCNN4 (potassium calcium-activated channel subfamily N member 4)
- BNIP2 (BCL2 interacting protein 2)
- NR1D2 (nuclear receptor subfamily 1 group D member 2)
- TTBK2 (tau tubulin kinase 2)
- TTPAL (alpha tocopherol transfer protein like)
- TFAP2A (transcription factor AP-2 alpha)
- TMEM184C (transmembrane protein 184C)
- FAM117B (family with sequence similarity 117 member B)
- MID1IP1 (MID1 interacting protein 1)
- EIF4EBP1 (eukaryotic translation initiation factor 4E binding protein 1)
- PCNX1 (pecanex 1)
- TUB (TUB bipartite transcription factor)
- KCNAB2 (potassium voltage-gated channel subfamily A regulatory beta subunit 2)
- IL17RA (interleukin 17 receptor A)
- FXN (frataxin)
- NAP1L1 (nucleosome assembly protein 1 like 1)
- MTPAP (mitochondrial poly(A) polymerase)
- XTBD1 (XRN2 binding domain containing 1)
- CNIH4 (cornichon family member 4)
- VAMP8 (vesicle associated membrane protein 8)
- ABHD2 (abhydrolase domain containing 2, acylglycerol lipase)
- RPL26 (ribosomal protein L26)
- PLAUR (plasminogen activator, urokinase receptor)
- TMEM184A (transmembrane protein 184A)
- MCFD2 (multiple coagulation factor deficiency 2, ER cargo receptor complex subunit)
- MYH13 (myosin heavy chain 13)
- RELT (RELT TNF receptor)
- RXRA (retinoid X receptor alpha)
- LMF1 (lipase maturation factor 1)
- ACTL8 (actin like 8)
- TIMM8A (translocase of inner mitochondrial membrane 8A)
- TRMT2B (tRNA methyltransferase 2B)
- TIMM10B (translocase of inner mitochondrial membrane 10B)
- INO80D (INO80 complex subunit D)
- CD46 (CD46 molecule)
- DDT (D-dopachrome tautomerase)
- GATC (glutamyl-tRNA amidotransferase subunit C)
- TBC1D32 (TBC1 domain family member 32)
- FAM241B (family with sequence similarity 241 member B)
- GXYLT1 (glucoside xylosyltransferase 1)
- BTBD9 (BTB domain containing 9)
- BANF1 (barrier to autointegration nuclear assembly factor 1)
- ZBED2 (zinc finger BED-type containing 2)
- POMP (proteasome maturation protein)
- UBQLN1 (ubiquilin 1)
- PFDN1 (prefoldin subunit 1)
- LYPLA2 (lysophospholipase 2)
- BAIAP2 (BAR/IMD domain containing adaptor protein 2)
- MIEF1 (mitochondrial elongation factor 1)
- ONECUT2 (one cut homeobox 2)
- DCTPP1 (dCTP pyrophosphatase 1)
- BMERB1 (bMERB domain containing 1)
- CAV2 (caveolin 2)
- MED28 (mediator complex subunit 28)
- TOMM5 (translocase of outer mitochondrial membrane 5)
- ATXN7L3B (ataxin 7 like 3B)
- CHMP4C (charged multivesicular body protein 4C)
- DOHH (deoxyhypusine hydroxylase)
- PITPNM2 (phosphatidylinositol transfer protein membrane associated 2)
- RAC3 (Rac family small GTPase 3)
- ZEB1 (zinc finger E-box binding homeobox 1)
- HACD2 (3-hydroxyacyl-CoA dehydratase 2)
- MOCS2 (molybdenum cofactor synthesis 2)
- MED29 (mediator complex subunit 29)
- BID (BH3 interacting domain death agonist)
- RAPGEF2 (Rap guanine nucleotide exchange factor 2)
- METTL26 (methyltransferase like 26)
- SLC15A4 (solute carrier family 15 member 4)
- TBC1D25 (TBC1 domain family member 25)
- COMMD3 (COMM domain containing 3)
- CYP2U1 (cytochrome P450 family 2 subfamily U member 1)
- LRFN3 (leucine rich repeat and fibronectin type III domain containing 3)
- TNFRSF21 (TNF receptor superfamily member 21)
- MAST1 (microtubule associated serine/threonine kinase 1)
- DEAF1 (DEAF1 transcription factor)
- MAGEA2 (MAGE family member A2)
- DNLZ (DNL-type zinc finger)
- SLC71A2 (solute carrier family 71 member 2)
- FXR1 (FMR1 autosomal homolog 1)
- SF3B5 (splicing factor 3b subunit 5)
- CCDC102A (coiled-coil domain containing 102A)
- MYL6 (myosin light chain 6)
- NME4 (NME/NM23 nucleoside diphosphate kinase 4)
- MIS12 (MIS12 kinetochore complex component)
- SLC41A3 (solute carrier family 41 member 3)
- CHST12 (carbohydrate sulfotransferase 12)
- NRBP2 (nuclear receptor binding protein 2)
- COA4 (cytochrome c oxidase assembly factor 4 homolog)
- CENPT (centromere protein T)
- MSX2 (msh homeobox 2)
- B3GNT3 (UDP-GlcNAc:betaGal beta-1,3-N-acetylglucosaminyltransferase 3)
- SLC35B1 (solute carrier family 35 member B1)
- COX6B1 (cytochrome c oxidase subunit 6B1)
- AASS (aminoadipate-semialdehyde synthase)
- BLOC1S2 (biogenesis of lysosomal organelles complex 1 subunit 2)
- SLC49A4 (solute carrier family 49 member 4)
- PANK1 (pantothenate kinase 1)
- ANO8 (anoctamin 8)
- IER3IP1 (immediate early response 3 interacting protein 1)
- S100A14 (S100 calcium binding protein A14)
- MTHFR (methylenetetrahydrofolate reductase)
- RBAK (RB associated KRAB zinc finger)
- TRMO (tRNA methyltransferase O)
- RBKS (ribokinase)
- FKRP (fukutin related protein)
- SHFL (shiftless antiviral inhibitor of ribosomal frameshifting)
- HSPH1 (heat shock protein family H (Hsp110) member 1)
- CUBN (cubilin)
- TMEM237 (transmembrane protein 237)
- RP9 (RP9 pre-mRNA splicing factor)
- POLR2J (RNA polymerase II subunit J)
